Organism: Mus musculus
Source: KnockTF
Method: differential expression after knockdown or knockout of a transcription factor or cofactor; direction is not given

Most changed genes, in the source's order (200):
Itgae, I830077J02Rik, Abhd12b, P2ry13, Sult2b1, Crtam, Gabbr2, Tektl1, Cntnap4, Lipm, Sycp2, Gsdma, 4930524B15Rik, Barx1, Gng13, Cps1, Prg2, Pax7, Kcnh3, Ccr2, Nyap2, Gm10390, Prnd, Gucy2c, Tmem151b,
Fgf23, Bmp15, Sycp1, Pcdh8, Slc26a10, C2cd4c, Gpr183, 9630028B13Rik, 4732471J01Rik, Myt1l, 1600029O15Rik, Unc93a, Slc47a1, Ripk4, Zmynd10, Mgat4c, Nkx3-1, Padi1, Nmur1, Meig1, Cel, Gcnt3, Klhl35, Slc25a21, Baat,
Myo3b, 1700067K01Rik, Tssk6, Gpr55, Gja10, Brsk2, Speer2, Cyp2c65, Cox7a1, 4932412D23Rik, Ccdc152, A330033J07Rik, Il9r, Cldn4, Rassf10, Gt(ROSA)26Sor, Upk3bl, Tenm1, Galr2, Scg5, U90926, Nobox, Clec2e, Aqp8, Lctl,
Fam151a, Gipc3, Spata32, 4930483J18Rik, Gp5, Frmpd4, Enthd1, Lingo3, Vtcn1, Cfhr1, Kng2, Gpr84, Izumo1, Kndc1, Mcidas, Cyp11b1, 4930412B13Rik, Lrit3, Gm5177, Eci3, Pla2g3, Gpr135, Lrguk, Ryr3, 5730420D15Rik,
Otog, Cma1, Slco1c1, Pde4c, Tnni1, Mmp13, Lin7b, Gstm3, Rnf151, Rab25, Ceacam16, Clvs2, Nos2, Ctsq, Prss41, Dkk1, Tll2, Il24, Syt2, Lmx1a, Smtnl1, Slc12a1, Stoml3, Trpc4, Ccna1,
Ppef2, Clec12b, Grpr, Ces2d-ps, Cldn18, Strc, Slc17a2, Gpr160, Cntn5, Ptger3, Abcg5, Rsph6a, Bdkrb1, Frem3, Usp17le, Lgals2, Gltpd2, Skint7, Ceacam19, Gpr18, Usp29, Alk, Prr18, Col13a1, Mcpt4,
Ghrl, Kcng1, 9630028H03Rik, A330102I10Rik, Scarna10, 4833427F10Rik, H2-T25, 1500015L24Rik, 4930488L21Rik, A730056A06Rik, Btn2a2, Otx1, Sel1l3, Psg28, Lipc, P2ry12, Cmtm2a, 9330159F19Rik, Myh3, Cacna1i, Ncam2, Tulp2, Dynap, Il1a, Gabrd,
Slco2b1, Pglyrp3, Gpr22, Ush1g, Lce1h, Hmx2, Fank1, Hs6st3, Tdrd9, Klf1, Slc6a2, Mboat4, Mageb3, Lenep, Rasl2-9, BC147527, Sgpp2, Kcns3, Wnt3, Npc1l1, Arg2, Prl2a1, Grid1, Ubxn10, S1pr4

Perturbed factor: Tbx20 (DataSet_11_348)
